BRD-K90826279_-666_SW620_6.0_h_20.0_um
Homo sapiens, Harmonizome dataset LINCS L1000 CMAP Signatures of Differentially Expressed Genes for Small Molecules

Set type: small molecule perturbation
Association: gene-small molecule associations by differential expression of gene following small molecule perturbation
Measurement: gene expression by L1000 assay

Increased expression (54):
- GABRP (gamma-aminobutyric acid type A receptor subunit pi)
- DDIT4 (DNA damage inducible transcript 4)
- CD44 (CD44 molecule (IN blood group))
- VAMP1 (vesicle associated membrane protein 1)
- S100A14 (S100 calcium binding protein A14)
- YPEL5 (yippee like 5)
- CALD1 (caldesmon 1)
- SDC1 (syndecan 1)
- PSD3 (pleckstrin and Sec7 domain containing 3)
- NDUFA5 (NADH:ubiquinone oxidoreductase subunit A5)
- PDE4B (phosphodiesterase 4B)
- SPART (spartin)
- VEGFA (vascular endothelial growth factor A)
- NEAT1 (nuclear paraspeckle assembly transcript 1)
- 1060P11.3
- S100A13 (S100 calcium binding protein A13)
- CAPN2 (calpain 2)
- ASNS (asparagine synthetase (glutamine-hydrolyzing))
- CAMK2N1 (calcium/calmodulin dependent protein kinase II inhibitor 1)
- S100A8 (S100 calcium binding protein A8)
- GULP1 (GULP PTB domain containing engulfment adaptor 1)
- DST (dystonin)
- TBX3 (T-box transcription factor 3)
- HIC2 (HIC ZBTB transcriptional repressor 2)
- S100A9 (S100 calcium binding protein A9)
- KRT6B (keratin 6B)
- UFM1 (ubiquitin fold modifier 1)
- TRIB3 (tribbles pseudokinase 3)
- EGFR (epidermal growth factor receptor)
- SLC6A8 (solute carrier family 6 member 8)
- IGL (immunoglobulin lambda locus)
- RB1CC1 (RB1 inducible coiled-coil 1)
- XPO7 (exportin 7)
- CPB1 (carboxypeptidase B1)
- EFHD1 (EF-hand domain family member D1)
- TRIM2 (tripartite motif containing 2)
- ZEB2 (zinc finger E-box binding homeobox 2)
- CYP51A1 (cytochrome P450 family 51 subfamily A member 1)
- POLR2K (RNA polymerase II, I and III subunit K)
- MAN1A1 (mannosidase alpha class 1A member 1)
- NID2 (nidogen 2)
- SFRP1 (secreted frizzled related protein 1)
- NCK2 (NCK adaptor protein 2)
- IGLL1 (immunoglobulin lambda like polypeptide 1)
- WWP1 (WW domain containing E3 ubiquitin protein ligase 1)
- BHLHE41 (basic helix-loop-helix family member e41)
- PIK3CA (phosphatidylinositol-4,5-bisphosphate 3-kinase catalytic subunit alpha)
- SLC25A13 (solute carrier family 25 member 13)
- PSMD2 (proteasome 26S subunit ubiquitin receptor, non-ATPase 2)
- CFD (complement factor D)
- DLD (dihydrolipoamide dehydrogenase)
- HBB (hemoglobin subunit beta)
- VCAM1 (vascular cell adhesion molecule 1)
- TFPI2 (tissue factor pathway inhibitor 2)

Decreased expression (28):
CPVL, CDH2, SERPINA1, CTSH, ID1, SYNCRIP, LOC100505650, CES1, PLK1, GPX3, PITPNC1, FKBP5, U2AF1, IL1R2, FABP7, GADD45B, BASP1, TIMP3, TMED3, COL9A3, SPOCK1, GPC3, LPL, CLEC2B, H2BC8,
C1QTNF3, ZIC1, SPATS2L
